Silenced gene: PCSK1N
Species: Homo sapiens
Database: CM4AI KOLF21J CRISPRi Gene Perturbation Atlas, Harmonizome

Up-regulated genes (227):
AADACL4, ABCA9, ABCC9, ACP7, ADAM15, ADAM8, ADCY4, ADGB, ADGRF1, ADIRF, AIFM3, AIRIM, ALDH3B1, ALG10B, ANKRD55, ANKRD62, ANXA9, AP3B2, APOH, ARB2A, ARSD, ASB12, ASB17, ASB9, ATAD3C,
ATG7, ATOH1, ATP13A3, ATP6V1C1, AVPR2, BHMT2, BLNK, BTNL2, BTNL8, C11orf87, C19orf67, C1QL2, C6orf132, CABCOCO1, CALHM1, CBY3, CCDC83, CD34, CDHR5, CDSN, CFAP97D1, CFB, CFHR3, CHRM4, CHRND,
CLEC2B, CMTM5, CNOT7, COX11, COX7B2, CRYBB3, CSAG1, CST1, CX3CR1, CYP2C19, CYP3A4, CYP3A43, DAND5, DAW1, DBI, DCBLD2, DDX53, DIPK2A, DMRTC1B, DNAAF6, DPP4, DUSP13B, DUSP29, EDAR, ENOX2,
EXOC6, FAM209B, FAM228B, FMOD, FOXR1, FRK, G6PD, GBP6, GBX2, GC, GDF6, GH1, GH2, GNRHR, GRIN1, GSC2, GZMM, H3-5, H3C3, HBA2, HINT2, HNMT, HTR2B, IFITM10, IFNL4,
IL10RA, IL11, IL3RA, ISLR2, ITGB3, KCNJ9, KCNT1, KDM3A, KL, LGALS14, LIG3, LILRB3, LIPJ, LIX1, LURAP1L, LYSMD3, MAB21L1, MAGIX, MAP4K3, MBD4, MC1R, MFN1, MOG, MROH5, MRPL57,
MRPS5, MS4A18, MUSTN1, MYCBP, MZT1, NIPSNAP3A, NKX6-1, NLRP11, NOXA1, NUDCD1, ODAPH, OPRK1, OR1C1, OR51I2, ORM2, OSBPL3, OTC, PCNX1, PDE1B, PDE6A, PDXP, PDYN, POLG, POTEF, PPIL2,
PPP6C, PRODH, PRR29, PSG9, PSKH2, PSORS1C1, PSTPIP1, PTGER3, PTPN22, R3HDML, RABL3, RAD21L1, RAG1, RANBP3L, RASD1, RASGRF1, RASIP1, RGS11, RMND1, ROPN1L, RPL3L, RPN2, SAXO6, SCARA5, SCG2,
SCN3A, SCRT2, SERPIND1, SGPP1, SH3BP1, SIM1, SIRPG, SLA, SLC17A5, SLC24A5, SLC25A34, SLC2A5, SLC35F2, SLC7A14, SLC7A9, SMIM23, SMIM47, SNX31, SOSTDC1, SOX1, SPATA21, STARD6, STEAP4, STIMATE, SUN3,
SYTL3, TESC, TEX101, TMEM120A, TMEM45B, TMPRSS15, TMPRSS4, TMPRSS7, TNFRSF6B, TNFSF8, TNR, TPPP2, TRPC7, TRPM2, TSSK4, UPK1A, UQCRQ, VSIR, VWA3A, WBP11, WNT10B, WRN, WT1, ZBTB14, ZMYND15,
ZNF132, ZNF705B
